# GSE110248 1 V 6 ROMIDEPSIN HUMAN

Organism: Homo sapiens
Source: Enrichr library RummaGEO DrugPerturbations 2025
Set type: genes differentially expressed after treatment with a drug or compound
Resource: https://rummageo.com/

Up-regulated or higher (1230):
A4GALT, AARD, ABCA12, ABCC4, ABL1, ACACA, ACBD7, ACOD1, ACSL1, ACTG2, ADAM15, ADAM22, ADAM28, ADAM9, ADAMDEC1, ADAMTS9, ADCY8, ADGRA2, ADGRB2, ADGRB3, ADGRG6, ADGRL2, ADORA2B, ADRB1, AFMID,
AGBL5, AHCY, AHI1, AHNAK2, AIF1, AK1, AK4, AK7, AK8, AKR1B1, ALDOC, ALMS1, ALPK2, AMH, ANK2, ANKLE1, ANKRD13B, ANKRD26, ANKRD29, ANKRD36, ANKRD36C, ANKRD50, ANKRD55, ANKS6, ANLN,
ANO3, APLP1, APOBEC4, APP, AQP4, ARG2, ARHGAP10, ARHGAP23, ARHGAP9, ARHGEF12, ARHGEF17, ARID3A, ARL14, ARL4A, ARL5B, ARL5C, ARMC1, ARMC9, ARRDC4, ARSK, ASAP2, ASB9, ASIC1, ASIC2, ASPH,
ASPN, ASPNAT, ASS1, ATAD5, ATF5, ATL2, ATOH8, ATP13A3, ATP1A3, ATP23, ATP6V0A1, ATP8A2, ATP8B4, ATRNL1, AUNIP, B3GALNT2, B4GALNT1, B4GALT6, BAHCC1, BAIAP2, BBS7, BCAP29, BCAR3, BCAS1, BCHE,
BCL6B, BEND4, BHLHE22, BIRC7, BIVM, BLK, BLMH, BMP1, BMP10, BMP2, BMP2K, BMS1, BPNT1, BRIP1, BTG3, BTG4, C11orf52, C12orf75, C17orf113, C17orf114, C19orf81, C1orf198, C1orf226, C1orf35, C20orf204,
C21orf58, C2orf72, C3orf80, C4orf54, C8orf88, CA8, CABCOCO1, CABLES1, CACNA1D, CACNA1E, CACNA1G, CADM1, CALM2, CALU, CAMK2N2, CAMKV, CAMSAP1, CANX, CAPN6, CARD9, CASP8AP2, CASTOR2, CATSPER1, CAV1, CBX2,
CBX4, CBX5, CCDC112, CCDC138, CCDC150, CCDC171, CCDC178, CCDC181, CCDC33, CCDC50, CCDC74A, CCDC74B, CCDC77, CCDC87, CCDC88A, CCNB1IP1, CCNO, CCNYL1, CCPG1, CCR3, CCSAP, CCT8, CD248, CD300C, CD300H,
CD33, CD74, CD86, CDC25C, CDC42BPA, CDC42EP4, CDC5L, CDC6, CDCA2, CDK1, CDK5R2, CEACAM16, CENPI, CENPO, CENPP, CENPU, CENPV, CENPW, CEP112, CEP128, CEP152, CEP19, CEP290, CEP295, CEP41,
CEP70, CEP76, CEP83, CERCAM, CFAP119, CFAP47, CFAP57, CFAP58, CFAP96, CFDP1, CFH, CFHR1, CFHR3, CGN, CGREF1, CHAF1A, CHCHD3, CHDH, CHKA, CHML, CHRM3, CHRNA5, CHST10, CIB3, CISD1,
CKAP2L, CKAP5, CKMT1A, CKMT1B, CKS2, CLASP1, CLDN16, CLEC12A, CLEC12B, CLIC4, CLIP2, CLSPN, CMA1, CMC2, CMSS1, CNFN, CNKSR2, CNKSR3, CNPY1, CNRIP1, COASY, COCH, COL16A1, COL26A1, COL3A1,
COL6A1, COL6A2, COPS6, COQ3, CORO1C, COX15, CPA6, CPNE7, CPSF3, CRACD, CREB3L3, CREB5, CREG1, CRELD2, CRMP1, CRYBG3, CSGALNACT2, CTDSPL, CTNNAL1, CTR9, CTSV, CTTNBP2NL, CTXN1, CUTC, CXADR,
CXXC4, CXXC5, CYB5B, CYCS, CYP4X1, CYP51A1, CYRIA, CYS1, DAB2IP, DACH1, DBN1, DCBLD2, DCP2, DCPH1, DCX, DDAH1, DDC, DDN, DDX1, DDX46, DDX50, DEMA1, DENND1B, DENND4A, DEPP1,
DFFA, DGAT2, DGKG, DHTKD1, DHX29, DHX57, DIPK1B, DIXDC1, DLL4, DMAP1, DMD, DMXL2, DNA2, DNAAF3, DNAAF4, DNAH14, DNAJC12, DNAJC5B, DNAJC6, DNMBP, DNMT3B, DONSON, DPF1, DPF3, DPY19L2,
DPY30, DRAXIN, DRC1, DRC10, DROSHA, DTNB, DUSP14, DUSP15, DUSP9, DYNC2I1, DYNC2I2, DYNC2LI1, DYNLL1, DYRK3, DYSF, DZIP1, ECM2, ECSCR, EEF1A2, EEF1E1, EFCAB11, EFCAB7, EFNB2, EIF4EBP2, EIF4G3,
EIF5B, ELL2, ELMOD1, ELMOD2, ELOVL3, EME1, EMID1, EN2, ENC1, ENKD1, ENPP2, EPB41L2, EPB41L4B, EPB41L5, EPDR1, EPHB2, EPOP, EPS8, ERCC6L, ESCO2, ESF1, ETS2, ETV1, ETV3L, ETV4,
ETV5, EVA1A, EVI5, EXO1, EXTL1, EZH2, F12, FABP5, FABP6, FAF1, FAM124B, FAM133B, FAM161A, FAM174A, FAM184A, FAM227A, FAM229B, FAM3C, FAM81A, FANCB, FANCL, FAR1, FARSB, FAT1, FAT4,
FBN1, FBXO16, FBXO45, FBXO5, FCAMR, FECH, FER, FER1L6, FERMT2, FGD6, FGF13, FGF20, FHL2, FIGNL1, FIRRM, FKBP14, FKTN, FN1, FNDC1, FNDC4, FOXC1, FOXN4, FOXO3, FOXO6, FOXRED2,
FRRS1, FRY, FSBP, FSCN1, FSD1, FSD1L, FSTL5, FTCD, FYTTD1, FZD2, FZD9, GAB2, GABRQ, GALNT12, GAN, GARNL3, GAS2L3, GAS7, GCAT, GCG, GCSH, GDAP1, GEMIN5, GET1, GFM2,
GFPT1, GFPT2, GGCT, GGH, GINS1, GINS4, GJD3, GLCE, GLDC, GLO1, GLRX5, GMCL1, GMNN, GNB4, GNG4, GOLM1, GOLT1A, GPATCH11, GPC5, GPN3, GPR12, GPR137B, GPR141, GPR158, GPR180,
GPSM2, GREB1, GRHL1, GRIA4, GRK3, GSTA4, GSTCD, GTF2IRD1, GTSF1, H2AC25, H2BC26, HACE1, HADHA, HADHB, HDAC2, HECW2, HELLS, HEY1, HFM1, HHAT, HHIP, HILPDA, HLA-DOA, HLA-DQA1, HLA-DRB4,
HLTF, HMBS, HMCN2, HMGN1, HMGN3, HMGN5, HMGXB3, HMSD, HMX2, HOMER1, HOMER2, HOOK2, HORMAD2, HOXA11, HOXA13, HOXB13, HOXB6, HOXB8, HOXB9, HOXC10, HOXC5, HOXC6, HOXC8, HOXC9, HOXD1,
HOXD13, HOXD3, HOXD4, HOXD8, HPDL, HPRT1, HS2ST1, HSD17B12, HSD17B6, HSDL1, HSDL2, HSP90B1, HSPA1B, HSPA4L, HSPA5, HSPA9, HYCC1, ID1, IFT172, IFT22, IFT56, IFT74, IFT80, IFT81, IGF2BP1,
IGF2BP3, IGFBP6, IGFBP7, IGSF10, IL10, IL12A, IL17RB, IL17RD, ILDR1, INA, INAFM2, ING1, INVS, IPMK, IPO11, IPO7, IPO9, IRGM, IRS2, ISL2, ISLR, ISLR2, ITGB3BP, ITGB8, ITM2A,
ITSN1, JARID2, JCAD, JPH1, JPH4, JPT1, JSRP1, JUP, KANK2, KAZALD1, KCNH4, KCNJ3, KCNK1, KCNK13, KCNMB4, KCNN1, KCTD3, KCTD9, KDM1B, KHDRBS3, KHK, KIAA1958, KIDINS220, KIF14, KIF1B,
KIF20B, KIF3A, KIR2DL5A, KIR2DL5B, KIR2DS1, KIR2DS2, KIR2DS5, KIR3DS1, KITLG, KIZ, KLHL23, KLHL32, KLHL5, KLRC4-KLRK1, KLRF2, KREMEN1, KREMEN2, KRT18, KRT7, KRT8, KRT81, KRT86, L2HGDH, LAMA4, LAMC1,
LAPTM4B, LARP1B, LCA5, LCN15, LDAH, LDLR, LGI3, LGMN, LHX1, LHX6, LHX9, LIN28B, LIN7A, LMBR1, LMCD1, LMLN, LMOD1, LNP1, LNX2, LOC102724023, LOC102724652, LONP1, LONRF2, LRP11, LRP12,
LRP2, LRPPRC, LRRC10B, LRRC20, LRRC26, LRRC59, LTBP1, LYRM7, MACC1, MACIR, MAGEB1, MAML3, MAN1A1, MAP3K21, MAP7D2, MAPDA, MAPK12, MAPK8, MAPKAPK2, MARCKS, MARCKSL1, MAT2A, MATCAP2, MBOAT2, MCCC2,
MCIDAS, MCM8, MCTP2, MDH1, MED12L, MEF2C, MEIOC, MEIOSIN, MELTF, MESP1, MEX3D, MICAL3, MICU3, MIMS1, MISP, MLC1, MMP1, MMUT, MNAT1, MNS1, MNX1, MORF4L2, MORN2, MOV10L1, MPZL1,
MREG, MRPL17, MRPL33, MRPS30, MSANTD3-TMEFF1, MSH2, MSH5, MSL3B, MST1R, MSX1, MTCL3, MTHFD2, MUSK, MYADML2, MYBL2, MYCBPAP, MYCN, MYH10, MYLK2, MYO18B, MYO1B, MYO1E, MYRF, MZB1, NAE1,
NARS2, NBPF10, NBPF14, NCAM2, NCEH1, NCS1, NDFIP2, NDUFAB1, NDUFAF2, NECTIN1, NEIL3, NEK2, NEO1, NEUROG2, NFATC4, NHSL1, NIM1K, NKD2, NKX2-2, NLN, NLRP14, NME1-NME2, NME7, NOL10, NOLC1,
NOM1, NOP56, NOS1AP, NPAS4, NPL, NPPC, NPR2, NPTX1, NR2F2, NR5A2, NR6A1, NRARP, NREP, NT5C3B, NT5DC2, NUAK1, NUCB2, NUP155, NUP43, NUP62CL, NUSAP1, NVL, OAF, ODAD3, ODAD4,
ODF2, OGN, OLIG1, OMD, ONECUT2, OSBPL1A, OSGEP, OSR2, OTOG, OTX1, P2RY1, P4HA1, PACC1, PACSIN3, PALD1, PALLD, PALM, PALS2, PAMR1, PATE3, PAXBP1, PBK, PCCA, PCDH7, PCDH9,
PCDHB16, PCLAF, PCMT1, PCOLCE2, PDE4C, PDGFC, PDGFRB, PDIA4, PDLIM7, PDSS1, PDXP, PEAK1, PEMT, PERP, PEX3, PGBDF, PGK1, PGM2, PHF6, PHKA1, PHLDA2, PHLDB2, PHLPP1, PIERCE2, PIK3R3,
PIMREG, PITHD1, PITX3, PKIA, PKIB, PKIG, PKP4, PLA2G4A, PLAC1, PLAU, PLCB1, PLCG2, PLOD1, PLS1, PLTP, PM20D2, PODXL, POGLUT2, POLA1, POLR1G, POLR2D, POLR3B, POLR3G, PON2, POPDC1,
POPDC3, POT1, POU2F3, PPA1, PPIP5K1, PPM1E, PPM1H, PPM1L, PPP1CB, PPP1R14A, PPP3CA, PRAC2, PRDX4, PREPL, PRIM1, PRIM2, PRKAR2B, PRKCE, PRKD3, PRKDC, PRLR, PRMT2IP, PRMT5, PRPF19, PRPF38B,
PRSS57, PRTG, PRUNE2, PSEN2, PSMC3IP, PSMG1, PTCD3, PTCH1, PTCH2, PTGER3, PTGS2, PTP4A3, PTPDC1, PTPN12, PTPN3, PTPRB, PTPRF, PTPRG, PTPRR, PTPRS, PTPRU, PTTG1, PUM3, PURG, PUS7,
PVR, PXMP2, PYROXD2, RAB23, RAB26, RAB44, RAD54B, RAP1GAP, RAP2A, RAPGEFL1, RASSF4, RASSF8, RBBP8, RBM28, RCAN1, RCN3, RDM1, REEP2, REG4, RFC2, RFC3, RFC5, RFESD, RFPL4A, RGS9BP,
RHCE, RHOB, RHOBTB1, RHOBTB2, RHOBTB3, RHOV, RIMBP2, RIMKLA, RITA1, RMND5A, RNASEH2A, RNF151, ROCK2, RORB, RPAP3, RPGR, RPGRIP1L, RPL37A, RPL39L, RPS7, RRAS2, RRM1, RRP12, RRP1B, RUMY3,
RXRA, RYR2, SACK1D, SAMD13, SAMD15, SANBR, SAPCD2, SCAI, SCAMP1, SCAMP5, SCARB1, SCCPDH, SCD, SCN5A, SCN8A, SCOC, SCPEP1, SDC1, SDHAF3, SEC16B, SELENOI, SEM1, SEMA3F, SEPHS2, SEPTIN3,
SERPINE1, SERTAD2, SETD9, SEZ6L2, SF3B6, SGMS1, SH2D7, SH3BGRL2, SHC4, SHH, SHISA2, SHOX2, SHROOM3, SIM1, SIX1, SIX3, SIX4, SLAIN1, SLBP, SLC16A1, SLC16A10, SLC19A2, SLC1A4, SLC22A4, SLC25A21,
SLC25A4, SLC29A1, SLC2A8, SLC31A1, SLC35B4, SLC35D4, SLC35G2, SLC39A14, SLC39A6, SLC4A10, SLC5A3, SLC5A5, SLCO4A1, SLF1, SLFN11, SLFN12, SLIRP, SLIT3, SMAD5, SMAD6, SMC6, SMIM10, SMIM13, SMIM24, SMKR1,
SMLR1, SNAPC1, SNAPC4, SNRPE, SNX16, SNX7, SORD, SORT1, SOWAHA, SOX18, SOX4, SP8, SPATA12, SPATA17, SPATA3, SPATA31H1, SPATA46, SPATA7, SPATS2, SPDL1, SPIN4, SPINK5, SPIRE1, SPMAP2L, SPOPL,
SPRED1, SPRED2, SPRY1, SPTBN2, SQLE, SRBD1, SRCIN1, SRPK1, SRSF7, SSX2IP, ST8SIA3, ST8SIA6, STARD13, STAU2, STK33, STOX2, STRA6, STRBP, STS, STXBP5L, STYK1, SUV39H2, SUZ12, SWAP70, SYBU,
SYNPO, SYTL2, SYTL5, TACC2, TACR1, TAF15, TAF1B, TAF1D, TBC1D16, TBC1D30, TBC1D31, TBC1D9, TBPL1, TCF24, TCF7L1, TCTN1, TEC, TENM3, TERT, TES, TET1, TEX15, TEX19, TEX30, TEX9,
TFAM, TFDP2, TFEC, TGDS, THY1, TICRR, TIGD4, TIMM23, TIMP3, TLE6, TLL1, TLN2, TMED8, TMEM14A, TMEM158, TMEM161B, TMEM163, TMEM170B, TMEM231, TMEM237, TMEM242, TMEM26, TMEM278, TMEM35A, TMEM38B,
TMEM44, TMEM54, TMEM67, TMEM97, TMOD1, TNFRSF11A, TNFRSF12A, TNNI3, TOMM20, TOP1, TOP2A, TOX2, TOX3, TP53INP2, TP63, TPPP3, TPRN, TRAM2, TRIM24, TRIT1, TRMT61B, TRPM6, TSNAX, TSPAN13, TSPAN15,
TSPAN2, TSPAN33, TTC28, TTC8, TTLL10, TTLL4, TTLL6, TTLL7, TTLL9, TUBAL3, TUBB4B, TUBG1, TUNAR, TVP23C-CDRT4, TXNDC2, UAP1, UBAC1, UBE2D1, UBE2QL1, UBE2S, UBE2T, UBTD2, UBXN2A, UBXN7, UCHL5,
UGDH, UGGT1, ULBP3, UNC13C, UPF3B, USP2, USP37, USP39, USP44, USP54, USP6NL, UXT, VCAM1, VEGFC, VRK1, VSIG2, VWA1, VWA3B, WDCP, WDR27, WDR31, WDR35, WDR41, WDR70, WEE1,
WNT11, WT1, WWOX, XPO5, XRCC2, YBX3, YWHAG, YWHAQ, ZBED8, ZC3H14, ZDHHC11, ZDHHC14, ZFHX3, ZG16B, ZNF215, ZNF280C, ZNF326, ZNF346, ZNF367, ZNF385C, ZNF496, ZNF608, ZNF714, ZNF724, ZNF738,
ZNF768, ZNF85, ZNG1B, ZRANB3, ZYG11A

Down-regulated or lower (903):
DEGS2, DEF8, NCKAP5L, TSPAN14, PCBP4, WDR45, CDC14A, AMY2B, KIAA0040, RIPK1, DBNL, ABHD4, VILL, SBNO2, NPEPL1, SAMD3, ATP8B2, PTPRJ, SPSB3, ORMDL1, PCED1B, DNAJA4, ZBTB18, TMEM102, TARP,
RASGRP1, NAALADL1, ITM2B, CSK, BCL2A1, SETD6, IFITM2, ADTRP, PCSK7, GIMAP5, MTMR14, DENND5A, ANKRD44, DHRS4, CAPNS1, AMIGO1, YPEL2, MLLT6, HLA-F, STK4, SFXN3, SLC5A10, RGPD1, SNX20, BRAT1,
AGER, SSTR3, NOD1, ESR1, COLEC11, MSL3, TBC1D4, ZNF764, ANKK1, BTN3A1, DDHD1, ERP27, RIC3, CDKN1B, MAP3K14, NOP53, GSTK1, LFNG, HIVEP2, PSTPIP1, EPC2, OPTN, APOL6, ASH1L, ZBTB20,
ATXN1L, IFFO2, TCEAL1, RASSF3, ZNFX1, TEX48, SAT2, ISG20, TENM1, FUT7, RBL2, NEFH, GMPPB, RPS6KA4, IL7R, RGS19, TNFSF12, CD84, CD37, EGLN2, MGAT4A, FOXK1, ORAI1, RIGI, MEF2B,
IFITM5, HSPA1L, LONP2, BEND5, CTDP1, PTPRE, MAN2B2, MCRIP1, TREML2, GRAP2, CROCC, CLEC2D, MOB3C, HGSNAT, CBX7, DAPP1, STAT5A, RASA3, ZHX2, PTGFRN, VPS35L, UBASH3A, TRIOBP, PBXIP1, KCTD15,
DISC1, PPP1R18, SHISA5, ZNF879, KMT2B, ATXN7L3, SEPSECS, ZBTB22, TNFRSF1B, TOM1, TLE5, ANO10, LMF2, MGMT, DDX60, MAPKBP1, MTAP, PPM1K, ANXA11, GRAP, FAT3, CD27, MTMR3, ARHGEF1, ZNF763,
CTDSP1, C1RL, GIT2, ANKRD13D, TBC1D10C, ITGB2, UPP1, ULK3, DOK2, LPIN2, TCF7, C2CD5, PRKAG2, BCAN, ADAM8, AGAP2, SGSH, SYNE1, CLSTN1, ATF6B, UBQLN2, ITIH3, LEPROT, GIMAP1, NLRC3,
WIPI2, CYBC1, ITGB7, FGFR1OP2, CEACAM21, B3GNT9, DGKA, HEMK1, ZDHHC8, ITGA5, GLYCTK, PLCD1, TNFRSF14, ST6GAL1, RETREG1, JMJD7-PLA2G4B, SHC1, SERPINB1, ATP13A2, TSHZ3, RABGGTA, ITGA6, OR52N4, GPRASP1, RECQL,
ZNF844, SCAP, ZXDC, CCDC92, CMTM3, C6orf47, PKD1L3, ABLIM1, PRR5, KLF3, TRERF1, PLCL1, ARF6, SH3BP5L, NRIP1, NISCH, CYFIP1, CASP8, CYTH4, ZNF740, BCL9L, MTSS2, SYNE2, CETP, DEF6,
CCDC91, ISY1-RAB43, TCP11L2, ZNF524, PRKCB, SYNJ2BP, SACK1H, ATL3, CYB561D2, AQP3, ZFP3, U2AF1L4, CYFIP2, ZBTB4, OGFRL1, PACS1, ZAP70, KBTBD11, DXO, MYADM, ZNF276, PCYT1A, IL6R, CD48, ZC3H6,
LCK, MAU2, ZNF502, CCNDBP1, BCAS3, SH3BP5, NDRG2, BCAT1, ANKLE2, NAAA, TRIM17, LRRC4B, LONP1, LPP, NBDY, FYN, KLF9, ANK3, SELL, FMNL1, FAM156B, FAAH2, CYP1B1, GIMAP6, AKNA,
MALT1, LRRN2, RCAN3, SELPLG, CD53, SESN3, TEPSIN, FBLN7, CXCR5, FOCAD, GUCA1B, XKR8, TTC12, SLC26A1, CYTIP, PNMA8B, PLEKHF1, CD247, RPS29, RXRB, CMTM7, CREBRF, RAB4B, FERMT3, CYP20A1,
PLCH2, SYNE3, PTPMT1, TNFSF11, CC2D1B, STYX, TRABD, MTHFR, RAB11FIP4, NKX6-2, RCBTB2, NPFF, TNFSF8, MEI1, LTB, B2M, CYLD, RABAC1, TNRC6B, DNMT3A, ARL4C, WDSUB1, PPIAL4H, ARHGAP27, SH3BP2,
SNRK, CHURC1, GPR82, ICOS, CTSL, NLRP6, STK10, CHPF2, PARP15, FRMD4B, DAPK1, NR2C2, HLA-C, BTN3A3, CAMK1, SSH3, ZNF862, RIPK3, CXCR4, PCSK1N, XKR6, RAB38, ZNF853, VWA5A, ABTB1,
ZNF621, PNRC1, SLC9A7, ZC3H12D, TINF2, EML3, DYRK2, SUN2, ARMCX5, NAP1L3, CHKB, NPIPB15, USF2, QRICH1, SLC26A11, WDR6, TPST2, ANKRD12, TESK1, ARMCX2, CYTH1, SLC39A13, CCDC9, MLLT3, ZNF319,
ARL6IP5, CD302, SLC35E2B, COX19, MAX, FREM3, TRIM47, INO80D, SLC16A7, ABHD3, CERK, AP5M1, SDR39U1, TNFRSF25, PLP2, FLACC1, KHNYN, ZNF57, CDKN2A, TMBIM1, TTC9, DSCAM, APBA1, NOTCH1, C3orf18,
SPNS1, RB1, BRD10, CD5, DHRS12, OXER1, RAB43, STAT6, SCAMP2, TPT1, CHFR, SUSD6, IL11RA, KCTD2, BTN3A2, ZBTB1, ZNF580, DDX5, NCK2, MAF, GBA2, NFATC1, ADCY7, DENND2D, PARP9,
MZF1, DTX3L, RAP1GAP2, BEX2, EP300, BIN2, B4GALNT3, CREBBP, EVL, SMIM35, CEMIP2, KLF13, PATZ1, CTSZ, FAM241B, CNOT6L, CCR6, TRAPPC14, IKZF1, LPAR2, ARHGEF3, PRH1, THRB, IDO2, TSPYL5,
NECAP2, CRIM1, ARRDC2, MCL1, CUEDC2, TSPAN17, FGD3, CFLAR, FBXL15, TRPV2, MARCHF2, ARHGAP5, PRKCH, ZFYVE26, SDR42E1, FLT3LG, SIRPG, SLC12A9, FOXP1, IL21, CYB561D1, GLS2, NIPAL4, NME4, ZBTB38,
JADE2, ARID5B, SLC35C1, CTAGE6, AMIGO2, SMAP2, YPEL3, HBP1, TMC8, PLEKHG3, GARRE1, TCAF2, TMEM71, TRIM44, FBXO34, IL4R, CAPN1, CD200, CALHM2, PTPRCAP, SETBP1, ATG14, GPRASP2, BCL11B, ALDH16A1,
RPS19, WDR82, PDLIM2, RBM5, INPP4B, REC8, JAK1, TIPE1, POU6F1, ITGAL, GPSM3, C8orf58, TMEM259, DDR1, CTSO, TLR1, UBAP1, PDCD1, FCSK, BIN1, KAT8, RAB29, ECE1, SMTNL1, EPHX1,
TEX264, MAP4K4, CHD3, HLA-A, RARG, PRR33, RNF38, TCF25, HFE, RASSF7, UBE2D3, N4BP1, OCM, AXIN1, DOCK7, PIR, IL10RA, PARP10, GMIP, SLC75A1, FHIP2B, PTPRC, TAPBPL, PTPN6, ANO9,
PARP4, SATB1, CISH, TRIM22, MAP3K3, PARP14, RHBDF2, ARSA, ZNF362, REX1BD, KDM6B, SRSF5, DENND4C, VPS11, SUN1, FXYD5, SCML4, SNED1, ZNF287, FOXE1, JAK3, MBD5, EME2, VPS51, N4BP2L1,
SOX30, ZNF257, TIRAP, TNNI3, FAM135A, VSIR, PREX1, CD2, FBXO32, TRADD, GLI4, TIPE2, KLF12, C16orf54, RNF216, TESPA1, TMEM115, USF3, IL16, RUNX1, KLHL9, PLPPR3, SIDT1, SH3BP1, CD44,
S1PR3, SH2B1, ZNF441, BTN2A1, ZNF44, GPR171, IDUA, PRSS21, RGCC, TSHZ2, SOX15, RPS6KA2, IFITM1, ZNF354B, S1PR1, LEF1, P4HTM, ICAM2, R3HDM4, NOL6, UBA7, ARAP2, TRIM38, EIF4E3, DCAF11,
KANSL1, RESF1, FAM110C, TLDC2, DOCK11, IRF9, RALGDS, ZNF555, FKRP, TP53, UNC93B1, CA5B, PCDH12, TNK1, NFE2L2, B3GALT4, N4BP2L2, HPSE, CASK, CCND3, MYL12B, RNPEPL1, ZMAT1, GSDMD, LY6E,
PXDN, CD274, AFAP1, MAP1LC3A, DNAH1, PPP2R5C, MAGED2, ZKSCAN7, CCDC88B, PLAAT4, HERC6, OR2A42, GPRIN3, TTC22, ZNF316, MED15, SPATA13, VPS28, MAML2, ARHGAP25, GPC1, PHACTR2, CCSER2, MOGAT1, ARFGAP2,
PRKCQ, GPCPD1, PPM1M, MAN2C1, LIMS2, SH2D2A, RNF130, TMEM229B, CD7, CACNA2D4, ACVR1, LDLRAD4, GPX3, APBB1IP, AP5Z1, SH3BGRL3, SEPTIN1, ERMN, ARHGAP30, ZNF404, SIGIRR, TAFA2, SLC25A45, PIGO, ZNF710,
CD28, SNTB1, RDH5, KAT2B, TPGS1, CDC42SE1, MXD4, NFKB1, NR1D2, TGIF1, SBF1, ADAM19, SP100, BTLA, ZNF658, AP1G2, DGCR2, TNRC18, NLRC5, RBM15B, MAP4K2, NAP1L2, CARD11, TRAF6, STK17B,
PCGF5, TNFRSF4, COG1, CYP4V2, SLC6A6, PLSCR2, RNF19A, ZNF784, CORO1B, OR2A7, SLC44A2, SLA2, ZNF563, PRKD2, NR1H2, TRANK1, NFATC2, ENTPD3, TTC39B, PSAT1, ZC3HAV1, CADPS, BSDC1, ETNK1, ZNF91,
DEDD2, CYB561, PHF11, PICK1, TMEM204, SCML1, ETS1, GALT, VMAC, LIMD2, ARRDC1, PIK3IP1, NPHP3, RIPOR2, USP19, IL12RB1, ATXN7, TOLLIP, ATOSB, CD79B, MAFK, TNFRSF18, TRIM62, PATJ, ITK,
ITPR2, MAP3K13, PLEKHA1, TWF2, TAS2R13, HLA-E, EVA1B, TNFAIP8, USP4, KLHL24, CD52, ZNF354C, TMC6, TRAT1, PRG2, MCUB, FITM1, MX2, BCL2, TAGAP, DENND4B, ABAT, COG3, TUB, ACAN,
TMEM63A, RASAL3, ZFP36L1, RNF213, RNF31, JAKMIP2, LRP10, ZBTB17, KCNQ1, LSR, IL17RA, HACD4, PLSCR3, LMF1, NR3C1, TIGIT, LDLRAD1, ZNF641, DCAF5, TNFSF13, PLA2G6, ARHGAP4, SUSD3, PLOD3, S1PR4,
FYB1, MAN2B1, SLC51A, COMMD6, GOLT1B, NCOR2, CCZ1B, ARFRP1, CD40LG, CDKN2B, C3orf52, P2RY8, ARPC4-TTLL3, PDLIM1, PRR12, ZBTB40, EEIG1, DNASE1, ITPKB, GGT7, GIMAP7, IRAG2, KLF6, PHF1, CCNL2,
MX1, TLNRD1, GIMAP4, ZNF101, PYROXD1, PDE6B, FBXO3, CAMK1D, IL18R1, MTSS1, NAA80, ARHGEF35, RNF144A, OSBPL10, GRAPL, C13orf46, ZNF572, IL21R, TTC39C, ECHDC2, ZBTB7A, SLCO3A1, CIB1, PARP3, DUSP16,
PVRIG, LEMD2, LY75-CD302, ESR2, DGKZ, ACSL6, PEPD, TMUB2, STAT2, CSRNP1, PGGHG, AFF1, ZNF446, HAPLN3, SORL1, SLC6A20, MVP, LZTR1, SOCS1, BTBD9, RORA, ATF7IP2, GPATCH2, MYL5, ARHGEF5,
WDR49, TNF, KCTD7

Study: GSE110248
